Gene list: CPC015 A549 24H-gw 3965 hydrochloride-10.0
Species: Homo sapiens
Database: Enrichr library LINCS L1000 Chem Pert
Set type: genes differentially expressed after treatment with a drug or compound
Resource: https://clue.io/

Up-regulated or higher (45):
AAK1, AGL, AK2, ALPG, ANXA11, APEH, ARHGAP26, ARHGAP35, ARL6IP4, ASMT, ATG12, BUB1, C6orf62, CD40, CDC42, CIB2, CLN5, DDX23, DTNB, EPHA3, FGA, FPGS, GTF3C5, HEMK1, L1CAM,
MLNR, NPRL3, NPY, NRG1, OR2W1, PLXDC1, POLR1HASP, PTGES, RAB11FIP2, RFX1, SEC61A2, SHTN1, SNTB2, SOS2, TNFSF11, ZNF839, ZNHIT2, ZPBP, ZSCAN12, ZYX

Down-regulated or lower (33):
AHCYL2, AKAP13, AKT3, AKTIP, BCKDHB, BTD, CCDC15, CMAS, DNMT1, FUBP1, GMFB, GRIN1, HSPH1, IFT74, IGHM, IPO9, IQSEC3, ITCH, LIN7A, MAN2B1, MELK, MPP3, MTCL1, MYO1F, NR3C1,
NR4A3, NRG1, OR10J1, PRKCI, SFRP1, STMN1, TMCO1, TNFRSF21
